Organism: Homo sapiens
Source: CM4AI KOLF21J CRISPRi Gene Perturbation Atlas, Harmonizome

Up-regulated genes (324):
ABCA9, ABCB11, ABCC6, ABHD1, ABHD2, ABI3BP, ABRAXAS1, ACBD3, ACOT1, ACSL5, ADAD2, ADAMTS18, ADGRD2, ADGRG1, ADSL, AKAP14, AKR1D1, ALDH6A1, ALG3, AOAH, APC, APOBEC3D, ARC, ARHGAP36, ARHGAP40,
ARL6, ARSA, ASAH2, ASB17, ASCL2, ASCL3, ATP10B, ATP5ME, ATP6V1G2, AZU1, BCAS1, BNC1, BNIPL, BTBD17, BTC, BTN3A1, C1orf115, C1orf146, C1orf53, C1QL3, C1QTNF2, C2orf72, C6orf118, CA2, CABP7,
CACNG3, CATSPERD, CCDC196, CCDC63, CCDC74B, CCDC78, CCDC81, CCR10, CD1D, CD248, CD8A, CDH10, CDH22, CDK20, CEL, CFAP90, CHRNG, CLNK, CMTM2, CNTD1, CNTN2, COL28A1, CPNE5, CRACDL, CRHR2,
CTSO, CYB5R5, DCLK2, DDTL, DEFB131B, DGAT2L6, DNAAF19, DNAAF8, DNAH10, DNAH7, DNAJC22, DRICH1, DROSHA, DSCAM, DUSP13B, EFCAB9, EIF3CL, EMILIN1, EMILIN2, EPAS1, ESAM, ETNPPL, EVI2B, F2, F5,
FADS6, FAM177B, FAM186A, FAM24B, FAM43A, FBN2, FJX1, FNDC7, FNDC9, FRS3, FZD8, GALNT5, GAPDHS, GGACT, GHRL, GJA4, GJA9, GLYATL1B, GNA15, GNAL, GNRHR, GOLGA6A, GOLGA6B, GOLGA8T, GPHA2,
GPNMB, GPR12, GPR179, GRHL1, GRIN3B, GSC, GSG1, GUCY1B1, HCFC1R1, HCN4, HCST, HEATR9, HHATL, HLA-DQB1, HMGA1, HMGCLL1, HYAL1, IGFBP7, IGIP, IGSF22, IL5RA, ILDR2, INHBB, INKA1, IP6K3,
IRAK3, IRGM, IRX4, JSRP1, KCND3, KCNS1, KCTD11, KCTD16, KHDRBS1, KIF4B, KLB, KLK12, KLK14, KLK5, LCAT, LGALS14, LPAR5, LRRC32, LTC4S, LVRN, LYVE1, LZIC, MAMLD1, MARCHF3, MC4R,
MFSD6L, MGARP, MLANA, MMP28, MMP3, MRE11, MS4A6E, MSANTD1, MSI1, MTHFD2, MYBPC1, MYF5, NANOG, NAP1L5, NAT1, NECTIN4, NEMP2, NFIX, NFYC, NIM1K, NKX3-1, NLRC3, NOTCH2, NPIPA6, NPIPA8,
NPTX1, NSD2, NTMT2, NUP98, NUTF2, NUTM2F, OR1C1, OR2A25, P2RY8, PABPC4L, PADI1, PADI4, PAX7, PCBD1, PCDH20, PCDHA1, PCDHA13, PCDHGA1, PCDHGA2, PCDHGA7, PITPNM3, PLBD2, PLIN4, PMP2, POF1B,
POU4F1, PPP1R14C, PRAP1, PRDM7, PROM2, PRR14, PRRT1, PSMA8, PTAFR, PTPN20, PYGM, PZP, QNG1, RAB11FIP3, RAB19, RAB3IL1, RAMP3, RASEF, RBBP6, REN, RGPD6, RHBDF1, RHOF, RHOV, RPH3A,
RPL36, RSPH6A, RTKN, S1PR1, SAMD15, SBSPON, SCGN, SCIN, SEL1L2, SEMA3D, SERPINF1, SERPINI1, SFSWAP, SH3BGR, SHLD3, SIAE, SLC14A1, SLC1A7, SLC22A2, SLC26A8, SLC46A3, SLC4A1, SLCO1B1, SLCO2A1, SMCO2,
SMIM36, SMIM41, SMIM47, SMOC1, SPATA22, SPATA9, SSTR1, SULT1A1, SYCE3, TAFA1, TBC1D9, TCP11, TERB1, THTPA, TIE1, TLE6, TLR6, TM4SF18, TMED6, TMEM127, TMEM17, TMEM171, TMEM222, TMEM31, TMEM64,
TNFRSF14, TNFSF8, TNS4, TOMM20, TP53INP2, TPI1, TPM4, TRHR, TRMT5, TSPAN31, TUBB2B, TYW3, UGGT2, VWF, XIRP2, XKRX, ZBTB22, ZNF182, ZNF37A, ZNF547, ZNF774, ZNF804A, ZNF99, ZSCAN2

Silenced gene: SPHK2
